# L-Cysteine

Organism: Homo sapiens
Source: Enrichr library Proteomics Drug Atlas 2023
Set type: proteins whose abundance changes after treatment with a compound
Resource: https://www.nature.com/articles/s41587-022-01539-0

Up-regulated or higher (146):
- FAIM (Fas apoptotic inhibitory molecule)
- YIPF6 (Yip1 domain family member 6)
- TOMM20 (translocase of outer mitochondrial membrane 20)
- SNX11 (sorting nexin 11)
- ISCA2 (iron-sulfur cluster assembly 2)
- MED27 (mediator complex subunit 27)
- ZDHHC18 (zDHHC palmitoyltransferase 18)
- SPRED1 (sprouty related EVH1 domain containing 1)
- CENPP (centromere protein P)
- RPA3 (replication protein A3)
- HAUS7 (HAUS augmin like complex subunit 7)
- EPHA1 (EPH receptor A1)
- GALNT10 (polypeptide N-acetylgalactosaminyltransferase 10)
- EIF3H (eukaryotic translation initiation factor 3 subunit H)
- WWOX (WW domain containing oxidoreductase)
- MAPK14 (mitogen-activated protein kinase 14)
- GALNS (galactosamine (N-acetyl)-6-sulfatase)
- PMS1 (PMS1 homolog 1, mismatch repair system component)
- TEAD1 (TEA domain transcription factor 1)
- MLXIP (MLX interacting protein)
- FAM76A (family with sequence similarity 76 member A)
- TYSND1 (trypsin like peroxisomal matrix peptidase 1)
- RGS3 (regulator of G protein signaling 3)
- RRAGB (Ras related GTP binding B)
- SH3PXD2A (SH3 and PX domains 2A)
- OTULINL (OTU deubiquitinase with linear linkage specificity like)
- ALG11 (ALG11 alpha-1,2-mannosyltransferase)
- DPY19L1 (dpy-19 like C-mannosyltransferase 1)
- WDR89 (WD repeat domain 89)
- DNAH12 (dynein axonemal heavy chain 12)
- CBR1 (carbonyl reductase 1)
- MIS12 (MIS12 kinetochore complex component)
- HACL1 (2-hydroxyacyl-CoA lyase 1)
- ZNF670 (zinc finger protein 670)
- ATG14 (autophagy related 14)
- RELB (RELB proto-oncogene, NF-kB subunit)
- COP1 (COP1 E3 ubiquitin ligase)
- SF3B4 (splicing factor 3b subunit 4)
- C1D (C1D nuclear receptor corepressor)
- LYSMD3 (LysM domain containing 3)
- NEU3 (neuraminidase 3)
- NUS1 (NUS1 dehydrodolichyl diphosphate synthase subunit)
- BET1 (Bet1 golgi vesicular membrane trafficking protein)
- KLHL11 (kelch like family member 11)
- SSR3 (signal sequence receptor subunit 3)
- ELOC (elongin C)
- UBQLN2 (ubiquilin 2)
- GAS2L1 (growth arrest specific 2 like 1)
- ZNF776 (zinc finger protein 776)
- FAHD1 (FAH domain containing oxaloacetate decarboxylase 1)
- WDR76 (WD repeat domain 76)
- HGH1 (HGH1 cochaperone)
- UBXN2A (UBX domain protein 2A)
- DENND1A (DENN domain containing 1A)
- WDR37 (WD repeat domain 37)
- RAB17 (RAB17, member RAS oncogene family)
- UBE2C (ubiquitin conjugating enzyme E2 C)
- NPRL3 (NPR3 like, GATOR1 complex subunit)
- DONSON (DNA replication fork stabilization factor DONSON)
- UBQLN1 (ubiquilin 1)
- FAH (fumarylacetoacetate hydrolase)
- DDT (D-dopachrome tautomerase)
- RPLP1 (ribosomal protein lateral stalk subunit P1)
- CYBA (cytochrome b-245 alpha chain)
- GPRC5B (G protein-coupled receptor class C group 5 member B)
- TMEM14C (transmembrane protein 14C)
- AKTIP (AKT interacting protein)
- CUTA (cutA divalent cation tolerance homolog)
- SYVN1 (synoviolin 1)
- JADE1 (jade family PHD finger 1)
- PVR (PVR cell adhesion molecule)
- ZFYVE27 (zinc finger FYVE-type containing 27)
- SLC26A6 (solute carrier family 26 member 6)
- ANTKMT (adenine nucleotide translocase lysine methyltransferase)
- ZNF76 (zinc finger protein 76)
- MLX (MAX dimerization protein MLX)
- KIF26A (kinesin family member 26A)
- HDAC8 (histone deacetylase 8)
- ANAPC10 (anaphase promoting complex subunit 10)
- TNFAIP8 (TNF alpha induced protein 8)
- MINDY3 (MINDY lysine 48 deubiquitinase 3)
- FAT3 (FAT atypical cadherin 3)
- FZD1 (frizzled class receptor 1)
- CUL7 (cullin 7)
- UNC93B1 (unc-93B1 regulator of TLR signaling)
- SUMO1 (small ubiquitin like modifier 1)
- AP3B2 (adaptor related protein complex 3 subunit beta 2)
- MSLN (mesothelin)
- INPP5J (inositol polyphosphate-5-phosphatase J)
- TMEM97 (transmembrane protein 97)
- TCF7L2 (transcription factor 7 like 2)
- DMWD (DM1 locus, WD repeat containing)
- KIF18B (kinesin family member 18B)
- CD99 (CD99 molecule (Xg blood group))
- DPH7 (diphthamide biosynthesis 7)
- MPP1 (MAGUK p55 scaffold protein 1)
- ADGRF1 (adhesion G protein-coupled receptor F1)
- GALNT5 (polypeptide N-acetylgalactosaminyltransferase 5)
- RAB4A (RAB4A, member RAS oncogene family)
- TRIM29 (tripartite motif containing 29)
- MYL3 (myosin light chain 3)
- SHROOM1 (shroom family member 1)
- MSMO1 (methylsterol monooxygenase 1)
- BEND3 (BEN domain containing 3)
- MAD2L1 (mitotic arrest deficient 2 like 1)
- B4GALT4 (beta-1,4-galactosyltransferase 4)
- NUP107 (nucleoporin 107)
- KALRN (kalirin RhoGEF kinase)
- ZNF714 (zinc finger protein 714)
- MOSPD1 (motile sperm domain containing 1)
- EIF4G1 (eukaryotic translation initiation factor 4 gamma 1)
- NAT1 (N-acetyltransferase 1)
- RPL37A (ribosomal protein L37a)
- RNF146 (ring finger protein 146)
- LAMTOR3 (late endosomal/lysosomal adaptor, MAPK and MTOR activator 3)
- EXOG (exo/endonuclease G)
- NEMP1 (nuclear envelope integral membrane protein 1)
- LYST (lysosomal trafficking regulator)
- PDE4A (phosphodiesterase 4A)
- CAP2 (cyclase associated actin cytoskeleton regulatory protein 2)
- UBE2A (ubiquitin conjugating enzyme E2 A)
- STXBP5 (syntaxin binding protein 5)
- MGMT (O-6-methylguanine-DNA methyltransferase)
- GLI4 (GLI family zinc finger 4)
- DIXDC1 (DIX domain containing 1)
- UBL3 (ubiquitin like 3)
- ZNF770 (zinc finger protein 770)
- ATG101 (autophagy related 101)
- FBXO42 (F-box protein 42)
- MALSU1 (mitochondrial assembly of ribosomal large subunit 1)
- ZNRD2 (zinc ribbon domain containing 2)
- CHMP1B (charged multivesicular body protein 1B)
- IFITM3 (interferon induced transmembrane protein 3)
- SPRTN (SprT-like N-terminal domain)
- TPRN (taperin)
- G2E3 (G2/M-phase specific E3 ubiquitin protein ligase)
- CRYM (crystallin mu)
- FUT1 (fucosyltransferase 1 (H blood group))
- TOP1MT (DNA topoisomerase I mitochondrial)
- PFKFB4 (6-phosphofructo-2-kinase/fructose-2,6-biphosphatase 4)
- RBM41 (RNA binding motif protein 41)
- ICMT (isoprenylcysteine carboxyl methyltransferase)
- PCBP4 (poly(rC) binding protein 4)
- TEAD2 (TEA domain transcription factor 2)
- SLC9B2 (solute carrier family 9 member B2)
- TRIM23 (tripartite motif containing 23)

Down-regulated or lower (144):
- ATP5PF (ATP synthase peripheral stalk subunit F6)
- ADAT2 (adenosine deaminase tRNA specific 2)
- SARDH (sarcosine dehydrogenase)
- FBXL8 (F-box and leucine rich repeat protein 8)
- GJC1 (gap junction protein gamma 1)
- TSLIG1 (tRNA splicing ligase complex subunit 1)
- SLC7A6OS (solute carrier family 7 member 6 opposite strand)
- MARVELD3 (MARVEL domain containing 3)
- TPM4 (tropomyosin 4)
- TEP1 (telomerase associated protein 1)
- KIRREL1 (kirre like nephrin family adhesion molecule 1)
- AGAP2 (ArfGAP with GTPase domain, ankyrin repeat and PH domain 2)
- PEX6 (peroxisomal biogenesis factor 6)
- ALS2 (alsin Rho guanine nucleotide exchange factor ALS2)
- MLXIPL (MLX interacting protein like)
- NR1D2 (nuclear receptor subfamily 1 group D member 2)
- DCDC1 (doublecortin domain containing 1)
- EPHX2 (epoxide hydrolase 2)
- ENOX1 (ecto-NOX disulfide-thiol exchanger 1)
- SLC25A46 (solute carrier family 25 member 46)
- ZC3HAV1L (ZC3HAV1 like)
- TMEM40 (transmembrane protein 40)
- SASH1 (SAM and SH3 domain containing 1)
- TPM2 (tropomyosin 2)
- PRR3 (proline rich 3)
- ZSCAN26 (zinc finger and SCAN domain containing 26)
- COX11 (cytochrome c oxidase copper chaperone COX11)
- RAB33B (RAB33B, member RAS oncogene family)
- CA8 (carbonic anhydrase 8 (inactive))
- KDM5B (lysine demethylase 5B)
- GALNT14 (polypeptide N-acetylgalactosaminyltransferase 14)
- KLHL23 (kelch like family member 23)
- PTBP1 (polypyrimidine tract binding protein 1)
- SYCP1 (synaptonemal complex protein 1)
- TROAP (trophinin associated protein)
- ZNF275 (zinc finger protein 275)
- VMA22 (vacuolar ATPase assembly factor VMA22)
- HGFAC (HGF activator)
- HNRNPU (heterogeneous nuclear ribonucleoprotein U)
- FBXL20 (F-box and leucine rich repeat protein 20)
- VEZF1 (vascular endothelial zinc finger 1)
- ARSD (arylsulfatase D)
- TATDN2 (TatD DNase domain containing 2)
- RNASET2 (ribonuclease T2)
- LRRC46 (leucine rich repeat containing 46)
- WDR59 (WD repeat domain 59)
- PRKCH (protein kinase C eta)
- MIER2 (MIER family member 2)
- CD58 (CD58 molecule)
- MCRIP2 (MAPK regulated corepressor interacting protein 2)
- CISD3 (CDGSH iron sulfur domain 3)
- DCP2 (decapping mRNA 2)
- CELSR1 (cadherin EGF LAG seven-pass G-type receptor 1)
- SATB1 (SATB homeobox 1)
- TTC33 (tetratricopeptide repeat domain 33)
- ZNF22 (zinc finger protein 22)
- FAM110C (family with sequence similarity 110 member C)
- ZBED2 (zinc finger BED-type containing 2)
- CASTOR2 (cytosolic arginine sensor for mTORC1 subunit 2)
- CNEP1R1 (CTD nuclear envelope phosphatase 1 regulatory subunit 1)
- PUM1 (pumilio RNA binding family member 1)
- TYW3 (tRNA-yW synthesizing protein 3 homolog)
- CHTOP (chromatin target of PRMT1)
- RUFY3 (RUN and FYVE domain containing 3)
- WDR25 (WD repeat domain 25)
- MGST1 (microsomal glutathione S-transferase 1)
- DERPC (DERPC proline and glycine rich nuclear protein)
- HEMK2 (HemK methyltransferase 2, ETF1 glutamine and histone H4 lysine)
- BLZF1 (basic leucine zipper nuclear factor 1)
- CNTNAP1 (contactin associated protein 1)
- PALB2 (partner and localizer of BRCA2)
- CHST12 (carbohydrate sulfotransferase 12)
- TIMM8A (translocase of inner mitochondrial membrane 8A)
- FOSL2 (FOS like 2, AP-1 transcription factor subunit)
- ETFDH (electron transfer flavoprotein dehydrogenase)
- HDAC4 (histone deacetylase 4)
- MITD1 (microtubule interacting and trafficking domain containing 1)
- HLA-F (major histocompatibility complex, class I, F)
- MTF1 (metal regulatory transcription factor 1)
- ERCC6L2 (ERCC excision repair 6 like 2)
- RPL15 (ribosomal protein L15)
- PDCD7 (programmed cell death 7)
- TDG (thymine DNA glycosylase)
- FAM3A (FAM3 metabolism regulating signaling molecule A)
- RPL37 (ribosomal protein L37)
- HSPA1L (heat shock protein family A (Hsp70) member 1 like)
- RSL24D1 (ribosomal L24 domain containing 1)
- RBX1 (ring-box 1)
- RFX3 (regulatory factor X3)
- SMPDL3B (sphingomyelin phosphodiesterase acid like 3B)
- ATP2A1 (ATPase sarcoplasmic/endoplasmic reticulum Ca2+ transporting 1)
- LYRM4 (LYR motif containing 4)
- ALK (ALK receptor tyrosine kinase)
- TXNDC11 (thioredoxin domain containing 11)
- ULK1 (unc-51 like autophagy activating kinase 1)
- MAN2C1 (mannosidase alpha class 2C member 1)
- MBP (myelin basic protein)
- TPM1 (tropomyosin 1)
- ZNF689 (zinc finger protein 689)
- ZFPL1 (zinc finger protein like 1)
- RPL10 (ribosomal protein L10)
- NEK3 (NIMA related kinase 3)
- COMMD3 (COMM domain containing 3)
- AP1S2 (adaptor related protein complex 1 subunit sigma 2)
- BCKDK (branched chain keto acid dehydrogenase kinase)
- TPM3 (tropomyosin 3)
- ADIRF (adipogenesis regulatory factor)
- ZHX2 (zinc fingers and homeoboxes 2)
- DR1 (down-regulator of transcription 1)
- TFAM (transcription factor A, mitochondrial)
- SERINC1 (serine incorporator 1)
- RAB6D (RAB6D, member RAS oncogene family)
- KMT2B (lysine methyltransferase 2B)
- SFXN5 (sideroflexin 5)
- USP54 (ubiquitin specific peptidase 54)
- ACTB (actin beta)
- ACP1 (acid phosphatase 1)
- CACNA1A (calcium voltage-gated channel subunit alpha1 A)
- FAM107B (family with sequence similarity 107 member B)
- N4BP2L2 (NEDD4 binding protein 2 like 2)
- FN1 (fibronectin 1)
- HLA-E (major histocompatibility complex, class I, E)
- OTC (ornithine transcarbamylase)
- SAP30L (SAP30 like)
- SLC25A21 (solute carrier family 25 member 21)
- MYT1 (myelin transcription factor 1)
- ADPRH (ADP-ribosylarginine hydrolase)
- LCOR (ligand dependent nuclear receptor corepressor)
- STARD3 (StAR related lipid transfer domain containing 3)
- KCTD21 (potassium channel tetramerization domain containing 21)
- CD63 (CD63 molecule)
- JOSD1 (Josephin domain containing 1)
- ATG4A (autophagy related 4A cysteine peptidase)
- CROCC2 (ciliary rootlet coiled-coil, rootletin family member 2)
- HSD17B10 (hydroxysteroid 17-beta dehydrogenase 10)
- PCDH1 (protocadherin 1)
- CDS2 (CDP-diacylglycerol synthase 2)
- SPHK2 (sphingosine kinase 2)
- CLDN3 (claudin 3)
- LYRM2 (LYR motif containing 2)
- CRIP1 (cysteine rich protein 1)
- TSPAN6 (tetraspanin 6)
- CBFA2T2 (CBFA2/RUNX1 partner transcriptional co-repressor 2)
- SLC22A5 (solute carrier family 22 member 5)
